# MAPK8 knockdown 96h HT29

Organism: Homo sapiens
Source: Enrichr library L1000 Kinase and GPCR Perturbations
Set type: genes differentially expressed after knockdown, knockout, mutation or overexpression of the named gene
Resource: https://clue.io/

Up-regulated or higher (300):
A4GNT, ABCC5, ABI2, ACAD10, ACR, ACVR2A, ADGRB3, ADRB2, AFF2, AGMAT, AHCY, AKIRIN2-AS1, ANGEL1, ANKRD26, AOC4P, ARHGEF15, ARHGEF16, ARHGEF38, ART1, ATAD3A, ATP1B3, ATXN3, AVEN, AVPR1B, B3GALT1,
B3GNT4, BAIAP3, BLZF1, BTBD18, BTN2A3P, C10orf95, C3orf18, CAB39L, CARD14, CASP9, CCDC33, CCDC57, CCKAR, CD37, CD3G, CD40LG, CDC123, CDK20, CEP164, CHRNB4, CLSPN, CNTN5, COLEC10, CPSF4, CRACDL,
CROCCP3, CRYGB, CYP2A13, CYP2A7P1, DDO, DDX43, DIAPH2-AS1, DNAAF1, DNAJC16, DYNC1LI2, E2F4, ECE2, EDA, EFNB1, EIF3E, ELOC, ENTPD3, EPS8L3, ESR1, ESRRA, EXOC6B, F2RL3, FAM120A, FBXW10B, FCN2,
FGF20, FGF22, FGFR2, FKBP6, FLNB, FOXN1, FOXN3, G3BP1, GAPDH, GBX1, GDI2, GFER, GFM1, GIPR, GJA9, GLOD4, GLP1R, GML, GNL3, GNPDA1, GOLGA6A, GOLGA8G, GPR21, GPR32, GPR50,
GPR85, GREB1L, GSK3A, GUCY1B2, H4C1, H6PD, HAND2, HEXA-AS1, HMX1, HOXA3, HOXA4, HRH4, HSPBAP1, HTT, IFNA1, IFNA16, IKZF4, IL18BP, IL22, IL25, INTS3, IQCH, KCNIP2, KIF24, KIF25-AS1,
KLK15, KRT3, KRT37, KRT38, KRTAP4-7, LCT, LINC00652, LINC02249, LINC03124, LOC100130331, LOC440792, MAB21L2, MAPK4, MAPK8IP3, MC2R, MC3R, MCF2L2, MED12, MED25, MED9, MEF2D, MGAT5, MKRN7P, MMP1, MNAT1,
MOGAT2, MT4, MTHFD2, MTMR8, MX1, MYBBP1A, MYCNOS, NCDN, NCLN, NDOR1, NDUFA10, NDUFAF5, NGLY1, NLRP3, NOL8, NOS1, NPFF, NPHP1, NPHP4, NPHS2, NPY4R, NR6A1, OPRD1, OPRK1, OR12D3,
OR1A1, OR1E1, OR1F2P, OR2B6, OR2H2, OR3A2, OR3A3, OR51E2, OR7E24, PACS1, PCDH11X, PCDHB17P, PCDHGA9, PCDHGB5, PCDHGC3, PFKFB2, PIERCE1, PILRA, PIN1P1, PKD1, PKD1L1-AS1, PLAAT2, PLPPR2, PLS1, PNN,
POFUT2, POLG, POU3F4, PPAN, PPEF2, PRAMEF12, PRDM9, PROC, PRPF39, PTPN14, PVT1, PYGO1, PYHIN1, RAB31, RAB40A, RANBP10, RANBP17, RBFA, RBM25, RDH16, RECQL5, RHBDL1, RINT1, RPL26, RPL6,
RPLP0, RPS10, RPS15, RPS18, RPS19, RPS29, RPS6, RREB1, S100A6, SCN10A, SCN11A, SCNN1D, SEC31A, SENP6, SETD3, SFRP5, SGCD, SHANK1, SIRT5, SLC12A4, SLC18A3, SLC19A4P, SLC1A4, SLC4A10, SLC5A4,
SLCO1C1, SLITRK2, SMIM2, SPEF1, SPP1, STARD8, STK25, SYDE1, SYT12, TACR1, TAS2R1, TBX1, TBX2, TEX11, TFAP4, TIMM17A, TLL2, TMPRSS5, TNFRSF9, TNXB, TONSL, TP63, TRADD, TRGV5, TRIM10,
TRIM48, TRMO, TRPC3, TSR3, TTC22, UBA5, UBXN1, UCP1, USB1, VN1R1, VPS50, VPS8, WDR55, WDR59, WNT6, YBX3, YIPF2, YWHAH-AS1, ZCCHC14, ZDHHC17, ZKSCAN5, ZNF224, ZNF234, ZNF276, ZNF37BP

Down-regulated or lower (300):
AANAT ABHD8 ACTMAP ACTR3B ADAM18 ADAM3A ADCY1 AFF4 AFTPH AGRP AKAP3 AMOTL2 ANKLE2 ANKRD27 ANKS1B ANTXR1 APAF1 ARHGAP26 ARHGAP28 ARR3 ARRB1 ATAD5 ATF2 ATP9A BCL9
BFSP2 BLTP3B BPNT1 BPY2 BTNL2 C22orf46P C5AR2 CADM3 CASR CBL CCDC81 CDC25A CDK13 CDK5R1 CDX4 CEP152 CERS4 CFAP74 CFL1 CHRNA4 CHRND CLDN11 CLSTN1 CMA1 CNGB3
CNOT4 COA1 CRYBA1 CTDP1 CUL4B CYLC2 CYP2R1 CYP7B1 CYTH1 DCAF1 DCC DDX10 DHX16 DIAPH3 DKFZP434C153 DLX4 DNAAF5 DNM1L DOCK5 DRD3 DYRK1A EEF1G ELP6 EMC1 EPHA1
ERBB2 ERP44 EXOG FAAP24 FBXL2 FKBP15 FLJ11292 FRS3 FSCN3 FXYD7 GABRA1 GABRG3 GABRR1 GBA3 GFRA2 GLRA1 GNA13 GNGT1 GP5 GPATCH3 GPD2 GPR135 GPR31 GPR52 GPR75
GPX5 GRIN2C GRM8 GSTCD H3-4 H4C13 HCRT HCRTR1 HOMER2 HOXB8 HSF2BP ID2B IGHV5-78 IKZF2 IL1A IL4 IMPG2 INKA2 INTS15 IPO8 ITGB3 ITGB5 KALRN KCNG1 KCNJ3
KCNJ6 KCNJ9 KCNQ4 KIF15 KIF25 KIR3DX1 KLHL1 KRTAP1-3 LCMT2 LGALS14 LIMD1 LINC00474 LMAN1L LOC100131298 LOC647070 LOC730227 LPAL2 LRIT1 LRTM1 MBL1P MBNL2 MED13 MIOS MIR22HG MKRN2
MMP24 MOS MRPS14 NCR2 NDUFA9 NF2 NIPAL3 NOP14-AS1 NPEPL1 NPTXR NR2C2 NRAS NRXN3 NUDCD3 NUP85 OPRM1 OR52A1 OR7E14P OTUD7B P3H3 PACC1 PAGR1 PAPOLB PAPOLG PAQR5
PBOV1 PCDHB1 PCDHB8 PCDHGB6 PDGFB PF4V1 PGAM1 PHF3 PIGO PIK3R4 PKIG PKNOX1 PLA2R1 PLP2 POU3F1 POU6F2 PPP2R5A PRAMEF11 PRIM2 PRKN PRPF4 PSG11 PTPN21 RAB14 RAE1
RBBP9 RBM12B-AS1 RBM23 RBMY2FP RDH8 RFPL1S RFPL2 RFPL3S RGS7 RNF41 RNGTT RPA1 RPL3 RPUSD2 RTN4 S100A1 SAGE1 SART3 SCAI SCAND2P SCIN SCN8A SDF4 SECISBP2L SEMG1
SH3TC2 SIGLEC7 SIM1 SLC16A5 SLC22A13 SLC25A42 SLC25A44 SLC27A6 SLC35B1 SLC4A1AP SLC5A6 SLC6A7 SLC9A3 SLC9D1 SLCO1A2 SMC3 SMIM14 SPATS2 SPDEF SPEN SPIN1 SPR SPTLC2 SPTLC3 SRPRA
SSR4 SSTR1 STMN3 SULT1A2 SUMO2 SUZ12 TADA2A TADA3 TAPT1 TARBP2 TAS2R16 TCTN1 TESPA1 TEX264 TLE4 TLR6 TNFRSF10C TNK1 TNNI3K TNP2 TOP2B TOPBP1 TP53AIP1 TPM1 TRIM66
TSSK1B TUB ULBP1 ULK4 USO1 VPS13A VPS13D VPS53 VRK1 VSIG10 XAB2 YARS2 ZBTB14 ZKSCAN8 ZNF124 ZNF280B ZNF407 ZNF460 ZNF550 ZNF613 ZNF668 ZSCAN12 ZSCAN32 ZSWIM1 ZXDB
